Gene set: Goserelin (acetate)_SNU-423
Species: Homo sapiens
Database: Harmonizome dataset Tahoe Therapeutics Tahoe 100M Perturbation Atlas
Description: Goserelin (acetate) perturbation in SNU-423 cell line (Tahoe Therapeutics)
Set type: drug perturbation
Association: gene-drug perturbation associations by differential expression of gene following drug perturbation
Measurement: gene expression by RNA-seq

Increased expression (100):
- AKAP12 (A-kinase anchoring protein 12)
- TPT1 (tumor protein, translationally-controlled 1)
- TMSB10 (thymosin beta 10)
- GLIS3 (GLIS family zinc finger 3)
- INHBA (inhibin subunit beta A)
- KCNMA1 (potassium calcium-activated channel subfamily M alpha 1)
- RPS3 (ribosomal protein S3)
- RPL35A (ribosomal protein L35a)
- ITGA2 (integrin subunit alpha 2)
- KYNU (kynureninase)
- NHS (NHS actin remodeling regulator)
- RPS21 (ribosomal protein S21)
- MT2A (metallothionein 2A)
- AHNAK (AHNAK nucleoprotein)
- HSPA5 (heat shock protein family A (Hsp70) member 5)
- PTMA (prothymosin alpha)
- ATP2B1 (ATPase plasma membrane Ca2+ transporting 1)
- COL5A1 (collagen type V alpha 1 chain)
- RPL14 (ribosomal protein L14)
- ZSWIM6 (zinc finger SWIM-type containing 6)
- TFPI (tissue factor pathway inhibitor)
- INTS6 (integrator complex subunit 6)
- VCL (vinculin)
- DCBLD2 (discoidin, CUB and LCCL domain containing 2)
- NTN4 (netrin 4)
- RPL23 (ribosomal protein L23)
- RPL26 (ribosomal protein L26)
- IER3 (immediate early response 3)
- CAVIN1 (caveolae associated protein 1)
- NAP1L1 (nucleosome assembly protein 1 like 1)
- PITPNC1 (phosphatidylinositol transfer protein cytoplasmic 1)
- TOP1 (DNA topoisomerase I)
- ZFAND3 (zinc finger AN1-type containing 3)
- EXT1 (exostosin glycosyltransferase 1)
- TUT7 (terminal uridylyl transferase 7)
- RPL34 (ribosomal protein L34)
- HMGA2 (high mobility group AT-hook 2)
- RPL36 (ribosomal protein L36)
- HLA-B (major histocompatibility complex, class I, B)
- UBASH3B (ubiquitin associated and SH3 domain containing B)
- RPS4X (ribosomal protein S4 X-linked)
- ZBTB38 (zinc finger and BTB domain containing 38)
- RPS12 (ribosomal protein S12)
- GNB1 (G protein subunit beta 1)
- HNRNPA2B1 (heterogeneous nuclear ribonucleoprotein A2/B1)
- ANKRD11 (ankyrin repeat domain 11)
- MT1X (metallothionein 1X)
- EIF3A (eukaryotic translation initiation factor 3 subunit A)
- RPL12 (ribosomal protein L12)
- TMEM263 (transmembrane protein 263)
- PALM2AKAP2 (PALM2 and AKAP2 fusion)
- NR3C1 (nuclear receptor subfamily 3 group C member 1)
- HIVEP2 (HIVEP zinc finger 2)
- EPAS1 (endothelial PAS domain protein 1)
- CHD1 (chromodomain helicase DNA binding protein 1)
- DUSP10 (dual specificity phosphatase 10)
- FTL (ferritin light chain)
- PMEPA1 (prostate transmembrane protein, androgen induced 1)
- CPEB4 (cytoplasmic polyadenylation element binding protein 4)
- TM4SF1 (transmembrane 4 L six family member 1)
- ARID5B (AT-rich interaction domain 5B)
- ERGIC1 (endoplasmic reticulum-golgi intermediate compartment 1)
- RPLP2 (ribosomal protein lateral stalk subunit P2)
- TMED9 (transmembrane p24 trafficking protein 9)
- YWHAB (tyrosine 3-monooxygenase/tryptophan 5-monooxygenase activation protein beta)
- ANKRD1 (ankyrin repeat domain 1)
- KLF6 (KLF transcription factor 6)
- COL7A1 (collagen type VII alpha 1 chain)
- RPS6 (ribosomal protein S6)
- PPP1R15A (protein phosphatase 1 regulatory subunit 15A)
- WSB1 (WD repeat and SOCS box containing 1)
- RPL37A (ribosomal protein L37a)
- THSD4 (thrombospondin type 1 domain containing 4)
- RPS19 (ribosomal protein S19)
- JAG1 (jagged canonical Notch ligand 1)
- ANKS1B (ankyrin repeat and sterile alpha motif domain containing 1B)
- CDH13 (cadherin 13)
- ZC3H13 (zinc finger CCCH-type containing 13)
- RPL9 (ribosomal protein L9)
- BRD4 (bromodomain containing 4)
- CUL3 (cullin 3)
- MIDN (midnolin)
- EIF5B (eukaryotic translation initiation factor 5B)
- ZC3H12B (zinc finger CCCH-type containing 12B)
- RSL1D1 (ribosomal L1 domain containing 1)
- DOCK1 (dedicator of cytokinesis 1)
- TLE4 (TLE family member 4, transcriptional corepressor)
- BICC1 (BicC family RNA binding protein 1)
- LAMC1 (laminin subunit gamma 1)
- FAM20C (FAM20C golgi associated secretory pathway kinase)
- NEDD4L (NEDD4 like E3 ubiquitin protein ligase)
- GOPC (golgi associated PDZ and coiled-coil motif containing)
- STARD13 (StAR related lipid transfer domain containing 13)
- NRN1 (neuritin 1)
- UQCRB (ubiquinol-cytochrome c reductase binding protein)
- NABP1 (nucleic acid binding protein 1)
- PMM2 (phosphomannomutase 2)
- MYL6 (myosin light chain 6)
- CD63 (CD63 molecule)
- RRBP1 (ribosome binding protein 1)

Decreased expression (100):
SOD2 FN1 FRMD4A FNDC3B SPARC NDRG1 HSP90AB1 FTH1 HSP90B1 GAPDH PABPC1 PLOD2 VIM PDE10A IFIT3 NAMPT EEF2 EDIL3 CADM1 ZNF292 ITGB1 STAT1 GBE1 LAMP2 PKM
IGFBP3 P4HA1 ELL2 MXI1 SBF2 SPAG9 ERRFI1 ERO1A BNIP3 VCAN ARRDC3 HLA-E RBPJ LDHA SERPINE1 CDCP1 TANC2 TNIP1 TOP2A AFF4 MMP12 ENO1 PLIN2 UBA6 SMAD3
PGK1 BTG1 PARP14 VEGFA ZMYND8 EGR1 PCBP2 ARFGEF3 UBC ICAM1 MX1 TRIO NAV2 PDIA3 NGLY1 RTN4 ARF4 EIF2AK2 SNX9 TNS3 RAI14 TPM4 WDR45B IFIT2 YWHAZ
P4HB SFRP1 LOC112694756 SPTBN1 TENT5A RPS2 CENPF PHF21A TGFBI BIRC3 GRIN2A COL1A2 CTSD IL6ST COL8A1 C3 KDM2A NFKBIZ FAM13A DSTN RPL39 MATR3 OPTN SNX3 UGCG
